Organism: Homo sapiens
Source: Enrichr library LINCS L1000 Chem Pert
Set type: genes differentially expressed after treatment with a drug or compound
Resource: https://clue.io/

Up-regulated or higher (8):
- ABHD5 (abhydrolase domain containing 5, lysophosphatidic acid acyltransferase)
- APOE (apolipoprotein E)
- HEMK1 (HemK methyltransferase 1, mitochondrial release factors N(5)-glutamine)
- INHBE (inhibin subunit beta E)
- IQCH (IQ motif containing H)
- KIF5C (kinesin family member 5C)
- PPIB (peptidylprolyl isomerase B)
- PTPRC (protein tyrosine phosphatase receptor type C)

Down-regulated or lower (12):
- OXCT1 (3-oxoacid CoA-transferase 1)
- PLEKHH3 (pleckstrin homology, MyTH4 and FERM domain containing H3)
- MAMLD1 (mastermind like domain containing 1)
- LSR (lipolysis stimulated lipoprotein receptor)
- NUP133 (nucleoporin 133)
- NR0B1 (nuclear receptor subfamily 0 group B member 1)
- ARID4B (AT-rich interaction domain 4B)
- COL4A3 (collagen type IV alpha 3 chain)
- LINC01565 (long independently transcribed non-coding RNA 1565)
- NR0B2 (nuclear receptor subfamily 0 group B member 2)
- RUVBL1 (RuvB like AAA ATPase 1)
- ATP6V0A1 (ATPase H+ transporting V0 subunit a1)

Gene list: CPC010 PC3 24H-cladribine-10.0
